Gene set: 14d AAA
Species: Rattus norvegicus
Database: Enrichr library TG GATES 2020
Set type: genes differentially expressed in rat or human cells and tissues after a compound
Resource: https://toxico.nibiohn.go.jp/english/

Genes (914):
Abat, Abcb1a, Abcc3, Abcc9, Abcg1, Abcg2, Abhd14b, Abhd5, Abi3, Acaca, Acacb, Acad8, Acads, Acadsb, Acly, Acot9, Acox3, Acsl1, Acsl5, Acss2, Actn1, Adamtsl4, Adgre5, Adgrv1, Adhfe1,
Adipor2, Afmid, Ago1, Agrn, Aif1, Ak2, Akap8l, Akr1b7, Akr7a3, Akt2, Alas2, Aldh1a1, Aldh1a7, Aldh1b1, Aldh1l2, Aldh6a1, Aldoa, ALDR5, Ano7, Anp32a, Anp32b, Antxr2, Anxa2, Anxa3, Anxa4,
Dao, Ap3m2, Aplp2, Apoa2, Apoa4, Apol7a, Apol9a, Apom, Apon, App, Aqp1, Aqp7, Por, Arhgap11a, Arhgap15, Arhgap17, Arhgap25, Arhgap27, Arhgap30, Arhgap9, Arhgef26, Arrb2, Asah1, Aspa, Aspdh,
Aspg, Aspm, Atf3, Atl2, Atl3, Atp2a2, Atp5if1, Aurka, Avpr1a, Axl, B3galnt1, B4galt5, Bambi, Bbox1, BCL2A1A, Bcl2l12, Bcl3, Bdh1, Bex3, Blnk, Bmf, Brca1, Brca2, Btg2, Btg3,
Bub1b, C13h2orf76, C1qa, C1qb, C1qc, C5h1orf210, C5l1, C8g, Ca2, Ca3, Cacna1d, Cadm1, Cant1, Cap1, Capg, Capn2, Caprin2, Carmil1, Cars1, Casp2, Cast, Cbx1, Ccdc120, Ccdc167, Ccdc34,
Ccdc68, Ccdc93, Ccna2, Ccnb1, Ccnb2, Ccnd1, Ccnl2, Ccny, Cd180, Cd276, Cd47, Cd53, Cd68, Cd83, Cdc20, Cdc42se1, Cdc45, Cdca2, Cdca7, Cdkl4, Cdkn2c, Cdkn2d, Cdkn3, Ceacam1, Cebpz,
Celf5, Cenpf, Cenpk, Cenpq, Cenpu, Cenpw, Cep57l1, Cep76, Ces1e, Cfd, Chaf1a, Chpf, Chpt1, Chtf8, Cidea, Cirbp, Cks2, Clca2, Clcn5, Clec4a2, Clec4a3, Cln6, Clpx, Cmpk2, Cmtm7,
Cndp1, Cnpl, Coasy, Cog2, Col12a1, Cop1, Copg2, Cotl1, Cpq, Cpt1a, Crem, Cry2, Csf1r, Ctla2a, Ctps1, Cxadr, Cxcl12, Cxcl13, Cyb5r3, Cybb, Cyfip2, Cyp2a2, Cyp2d3, Cyp2f4, Cyp2t1,
Cyp4f4, Cyp51, Cyrib, Dab1, Dbndd2, Dcakd, Dctpp1, Ddhd1, Ddias, Ddit3, Ddx17, Ddx39a, Ddx39b, Deptor, Dhtkd1, Diaph3, Dnmt1, Dock10, Dpp7, Dpt, Dpysl2, Dram1, Dspp, Dstl1, Dtx3l,
Dusp7, Ebna1bp2, Echdc1, Ecpas, Ect2, Edem1, Eeig2, Egr1, Ehd3, Ehd4, Eif2ak1, Elapor1, Elavl1, Elmo2, Elovl5, Eml4, Enc1, Eogt, Epas1, Epb41l3, Epha3, Eppk1, Eprs1, Erap1, Ercc6l,
Ergic1, Esr1, Exo1, Exo5, Extl1, Ezr, Fabp12, Fabp2, Fabp5, Fabp7, Fads1, Fads2, Fads3, Fahd1, Fam111a, Fam13a, Fam167a, Fam76a, Fan1, Fasn, Fat1, Fbxw17, Fcer1g, Fcgr1a, Fcgr3a,
Fem1b, Fermt3, Fgd4, Fgl1, Fgr, Filip1l, Fitm2, Flvcr2, Foxh1, Foxn2, Foxn3, Fubp1, Fyb1, Fzr1, G3bp1, Galnt1, Galnt2, Gar1, Gas6, Gask1b, Gatb, Gca, Gcdh, Gck, Gckr,
Gga2, Ggact, Ghrl, Gid4, Gins4, Gjd3, Glyatl2, Glyctk, GM13377, GM4961, Gna12, Gnai2, Gnai3, Gng2, Gngt2, Gnpda1, Gpam, Gpnmb, Gpr146, Gpt2, Gria3, Grn, Gse1, Gstm3, Gulo,
H1f10, H2AW, H2az1, H2BC7, H4cl1, H6pd, Hamp, Haus4, Haus8, Hbb-b1, Hck, Hfe, Hipk3, Hivep2, Hmmr, Hnf4a, Hnrnpa1, Hnrnpu, Hoga1, Hpgds, Hsdl2, Hspa1a, Hspb1, Hycc2, Id1,
Id2, Id4, Idi1, Ier2, Ifi27l2a, Ifitm1, Ifitm2, Ifitm3, Ift46, Ift74, Ift81, IGHM, Igsf6, Igtp, Il10ra, Il10rb, Il18, Il1r1, Il33, Il7r, Ilf3, Immt, Incenp, INF2Q, Inhbc,
Inmt, Inpp1, Inpp5d, Insig1, Insig2, Ip6k2, Ipo11, Iqgap3, Irak2, Irf1, Irf2bp2, Irf2bpl, Irf7, IRGM1, Irs3, Isg15, Isoc1, Itga6, Itga7, Itgal, Itgb1, Itgb3, Ivd, Jpt1, Jun,
Kat2b, Katnbl1, Kcnj15, Kcnk5, Khk, Khnyn, Kiaa0232, Kiaa1671, Kif14, Kif16b, Kif18b, Kif20a, Kif22, Kifc3, Klf13, Klf3, Klf6, Klf9, Klre1, Kmo, Knstrn, Kntc1, Krt18, Krt87, Kyat3,
Lactb2, Laptm5, Lbhd2, Lcp1, Cdk1, Ldlr, Lepr, Lgals2, Lgals3bp, Lgals9, Lgmn, Lgsn, Lhpp, Lilra5, Lin7a, Lin9, Lipc, Lmna, LOC100909491, LOC100910558, LOC100910973, LOC100911030, LOC100911946, LOC102546766, LOC102554026,
LOC102554796, LOC102557498, LOC500013, LOC684841, Lpin1, Lpl, Lpxn, Lratd2, Lrpprc, Lrrfip1, Lsm3, Lta4h, Ltbp1, Lto1, Ly86, Ly96, Macrod1, Macrod2, Mad2l1, Manba, Map4k4, Mapk9, Mapre1, Marcks, Mars1,
Mat2a, Mavs, Mbnl2, Mboat1, Mbtd1, Mdfic, Mdh1, Mdm2, Me1, Mecr, Mertk, Mex3b, Mfsd2a, Mgmt, Mical3, Mmp12, Mmp15, Mms22l, Mmut, Mocs1, Mpzl2, Mrpl34, Msmo1, Msn, Msrb3,
Mthfs, Mtss1, Mvp, Mx2, Myadm, Mybl1, Myh10, Myl12a, Myo1b, Myo1c, Nap1l1, Naprt, Ncdn, Nceh1, Nckap1l, Ndufv3, Nectin2, Nedd9, Neurl3, Nfe2l2, Nfkb2, Ngdn, Nherf1, Nmi, Nol3,
Nol8, Nop58, Nostrin, Nox4, Npdc1, Nprl2, Nr1i3, Nr5a2, Nrbp2, Nrg1, Nrip1, Nrros, Nsd3, Nsdhl, Nt5c3b, Nudt12, Nuf2, Nup153, Nup210, Nup93, Nupr1, Nusap1, Oas1a, Oasl2, Obp3,
Ociad1, Odc1, Olr59, Orc6, Omd, Otub2, Otud1, Otulinl, Pafah1b1, Pak1, Pak1ip1, Pals2, Pank3, Papss2, Paqr8, Paqr9, Pard3, Parp14, Parp9, Pclaf, Pcmtd1, Pcp4l1, Pcyt2, Pdcd4, Pde4b,
Pdgfa, Pdgfra, Pdha1, Pdk1, Pdk2, Pdk4, Pdlim1, Pdpk1, Per2, Pet100, Pfkfb1, Pfkp, Pgghg, Pgrmc2, Phkb, Phlda2, Pigy, Pik3ap1, Pilra, Pink1, Pip4k2a, Pip4p2, Pklr, Pla1a, Pla2g12a,
Pla2g15, Pla2g4a, Plaat3, Plau, Plcxd2, Plek2, Plekha6, Plekhb2, Plin2, Plin3, Plpp2, Plpp3, Plscr1, Plxna2, Pmp22, Pmvk, Pnn, Pnpla3, Pnpla8, Poldip2, Polg2, Polr1a, Polr3g, Ppdpf, Ppl,
Ppm1g, Ppm1k, Ppox, Ppp1r15a, Ppp1r18, Ppp1r3b, Ppp2r5e, Pradc1, Prc1, Prkaa1, Prkacb, Prkcb, Prkci, Prmt5, Prpf38b, Prtg, Prxl2c, Psip1, Psmb8, Psmb9, PSME2B, Ptbp3, Pter, Ptgfrn, Ptk2b,
Ptpa, Ptprc, Ptprcap, Ptprk, Ptprs, Pttg1, Pvr, Pxmp4, Pycard, Pygb, Rab32, Rab3gap1, Rab40b, Rab5b, Rabggta, Rac2, Racgap1, Rad23b, Rad54l, Raph1, Rasa3, Rbm43, Rcbtb2, Reep5, Retreg3,
Rfc2, Rfwd3, Rgs10, Rgs3, Rhbdf2, Rhob, Riok2, Rnf213, Rpp21, Rps6ka3, Rsad2, Rsrp1, RT1-CE1, RT1-CE16, RT1-CE5, RT1-M3-1, RT1-N3, RT1-S3, Rtn4, Rxra, S100a6, S100a9, Samd9l2, Sapcd2, Sc5d,
Scd, Sdcbp, Sdhaf3, Sec63, Secisbp2l, Sel1l, Selenop, Serf1, Serpina4, Serpina7, Serpinb1a, Sesn1, Sf3a1, Sfpq, Sgcb, Sh2d4a, Shcbp1, Shf, Shpk, Siglecf, Sik2, Sirpa, Ska1, Slc10a1, Slc13a3,
Slc16a6, Slc17a1, Slc17a2, Slc19a2, Slc20a1, Slc20a2, Slc22a30, Slc22a4, Slc22a8, Slc25a10, Slc25a15, Slc25a16, Slc25a23, Slc25a48, Slc26a1, Slc2a5, Slc30a1, Slc31a1, Slc34a2, Slc35f6, Slc39a14, Slc3a2, Slc41a2, Slc46a1, Slc4a4,
Slc60a2a, Slc66a3, Slc6a6, Slc9a6, Slco1a1, Slco1a4, Slco1a6, Slco2a1, Slco2b1, Slfn3, Slfn9, Sltm, Smc4, Smim1, Smim14, Smim22, Smoc1, Snrnp25, Snrpa1, Snrpd1, Snx18, Socs2, Spag5, Spag9, Spc24,
Spdl1, Spic, Spire1, Spsb4, Sptan1, Sri, Srsf10, Srxn1, Ssr3, St6gal1, St7l, Stambpl1, Stau2, Stil, Stk10, Stk17b, Stx17, Stx2, Stx3, Stxbp1, Sub1, Suds3, Sulf2, Sult1c2a, Sult2a6,
Suox, SUPT16, Suv39h2, Swi5, Tacc3, Taf3, Taf5, Tap1, Tatdn3, Tbc1d9, Tbcel, Tc2n, Tef, Tfpt, Tgfb3, Tgfbr1, Tgif1, Them4, Thnsl1, Thrb, Thrsp, Tifab, Tjp1, Tjp2, Tk1,
Tkfc, Tle4, Tlr1, Tlr2, Tm9sf3, Tmbim7, Tmed9, Tmem106a, Tmem106b, Tmem120a, Tmem150c, TMEM170, Tmem184c, Tmem229b, Tmem63b, Tmem79, Tnfaip3, Tnfaip8, Tnfaip8l2, Tns3, Tob2, Top2a, Tor4a, Tp53inp2, Tpm3,
Trafd1, Trak2, Trex1, TRIM30E-PS1, TRIM34B, Trim47, Trim59, Trpc2, Tsc22d2, Tsc22d4, Tspan13, Tspan33, Tspo, Ttk, Tubb4b, Tubb5, Tubb6, Tusc3, Uba7, Ubash3a, Ube2c, Ube2l6, Ube2n, Ube4a, Ucp2,
Ufl1, Uhrf1, Unc93b1, Usp18, Usp8, Uxt, Vamp7, Vav1, Vegfb, Vim, Vps41, Vxn, Wbp1l, Wdr11, Wee1, Wwtr1, Xkr5, Xkr8, Xpo1, Xrcc2, Yeats4, Ypel2, Ywhah, Zbtb6, Zbtb7b,
Zcchc24, Zdhhc13, Zdhhc2, Zdhhc23, Zeb2, Zfas1, Zfp385b, Zfp703, Zfp710, Zfp758, Zfyve21, ZMIZ1OS1, Zswim6, Zwilch
